# CPC018 A549 6H-arp 101-10.0

Organism: Homo sapiens
Source: Enrichr library LINCS L1000 Chem Pert
Set type: genes differentially expressed after treatment with a drug or compound
Resource: https://clue.io/

Up-regulated or higher (102):
APMAP, IGFBP1, PTK2B, NPY, OCEL1, BIRC2, SLC2A6, COL4A3, KIF18B, ARHGAP11A, C19orf53, ADH5, CD40, ABHD2, ACVR1, APC2, TCF12, ATAD2, CCNB2, NR2F6, GHR, ITGB3, SIRT3, DDB1, FGA,
TMEM156, ASS1, CTDP1, PPIL2, ADCY9, EYA2, CDC42EP1, ERAL1, RNASET2, IDS, PMP22, ADAP1, PCLAF, PROM1, DKFZP434A062, CCDC144A, DPT, CCDC7, EIF3M, MBNL2, NPBWR2, CLCNKB, TCP11L1, ADGRG1, NKAPD1,
ASIC2, RARB, TMEM230, ST3GAL6, IER3IP1, GTF2H3, TLCD3A, CD55, APLNR, GYPA, EIF3A, CBLL1, FERMT2, EPS8, DCAF11, AIPL1, GRN, MAGOHB, PLCE1, PNLIPRP2, COLGALT2, STIMATE, CLTA, DLEC1, TRIM13,
ARHGAP22, BRAP, CD300A, HBS1L, ABCA4, ARHGAP19, TOX4, HS3ST3A1, DDB2, EDDM3B, APC, KDM4A, CERS4, PAX4, IGFBP2, HLA-DRA, PSMB8, ZC3H7B, FZD9, CRLF1, FLJ42627, COCH, NPM1, PMPCA, PLS1,
ALDOB, CLDN7

Down-regulated or lower (32):
ATP2B2, CACNA1I, CCDC33, CCDC40, CD86, CHD7, CHIC2, CNNM3, CRBN, CREB1, CTSD, CYP3A43, DAXX, DEGS1, EGFR, FKBP4, FPGS, FST, GFI1B, GPATCH3, IPO9, ITCH, LEF1, MAP3K12, MYL9,
NALF2, OPLAH, OXCT1, PGGT1B, PIGH, STAT5B, TFDP1
